# vinblastine-7517

Organism: Homo sapiens
Source: Harmonizome dataset CMAP Signatures of Differentially Expressed Genes for Small Molecules
Set type: small molecule perturbation
Association: gene-small molecule associations by differential expression of gene following small molecule perturbation
Measurement: gene expression by microarray

Increased expression (98):
ABCB8, ABR, ACTR5, ADAP2, ADARB1, AK2, AKR1C1, APOL2, AQP3, BBS9, C3, CALD1, CCDC85C, CFLAR, CHST10, CLDN11, CMKLR2, CSHL1, CTDP1, CTSV, CYB561, DDX49, DGCR11, DMWD, DPY19L1P1,
ENO1, ENOX2, EPHA2, ERN2, EXPH5, FSCN1, FZD3, GTPBP2, H2BC17, HIP1, HLA-G, HLA-J, HNMT, HNRNPH1, IFI35, INO80B, ISG20, JMJD4, KANK1, KLF9, KRT13, LCP1, LPAR2, MACF1, MAP3K7,
MED9, MEF2A, MINK1, MRPL44, MST1R, MTA1, MYO1B, NFKBIE, NLRX1, PALM, PALS2, PCGF3, PIM2, PIP4K2B, PLAAT2, POLR2J4, PPP5C, PRY, PSMD9, PTPRE, PXDC1, R3HCC1L, RAPGEF2, RARS1, RASAL2,
RASSF1, RBFOX2, RGS2, RRP1B, SLC25A37, SLC37A4, SLC48A1, STK24, STX6, TBL1X, TICAM1, TJAP1, TNFRSF12A, TRIM15, TRPM4, TSC22D2, TTLL5, U2AF2, WNK1, YY1, ZNF710, ZNF771, ZNF862

Decreased expression (96):
- AGPAT3 (1-acylglycerol-3-phosphate O-acyltransferase 3)
- ANG (angiogenin)
- APLP1 (amyloid beta precursor like protein 1)
- ARHGAP5 (Rho GTPase activating protein 5)
- ATAT1 (alpha tubulin acetyltransferase 1)
- B3GALT4 (beta-1,3-galactosyltransferase 4)
- BAGE (B melanoma antigen)
- BEGAIN (brain enriched guanylate kinase associated)
- C1orf56 (chromosome 1 open reading frame 56)
- C5AR1 (complement C5a receptor 1)
- CASD1 (CAS1 domain sialic acid O acetyltransferase 1)
- CCDC186 (coiled-coil domain containing 186)
- CCP110 (centriolar coiled-coil protein 110)
- CCT6B (chaperonin containing TCP1 subunit 6B)
- CD82 (CD82 molecule)
- CLDND1 (claudin domain containing 1)
- COPZ2 (coat protein complex I subunit zeta 2)
- CORT (cortistatin)
- CST4 (cystatin S)
- DAAM2 (dishevelled associated activator of morphogenesis 2)
- DHX35 (DEAH-box helicase 35)
- DMBT1 (deleted in malignant brain tumors 1)
- DUSP2 (dual specificity phosphatase 2)
- FADS2 (fatty acid desaturase 2)
- FAM120C (family with sequence similarity 120 member C)
- FAP (fibroblast activation protein alpha)
- FGD1 (FYVE, RhoGEF and PH domain containing 1)
- GNAZ (G protein subunit alpha z)
- GNG13 (G protein subunit gamma 13)
- GNG3 (G protein subunit gamma 3)
- GNG7 (G protein subunit gamma 7)
- GPR68 (G protein-coupled receptor 68)
- GPRIN2 (G protein regulated inducer of neurite outgrowth 2)
- H1-5 (H1.5 linker histone, cluster member)
- H2AC8 (H2A clustered histone 8)
- H4C3 (H4 clustered histone 3)
- HTR1E (5-hydroxytryptamine receptor 1E)
- KAT2B (lysine acetyltransferase 2B)
- KLK8 (kallikrein related peptidase 8)
- KRT15 (keratin 15)
- LAMP5 (lysosome associated membrane protein 5)
- LGR4 (leucine rich repeat containing G protein-coupled receptor 4)
- LINC00115 (long independently transcribed non-coding RNA 115)
- LINS1 (lines homolog 1)
- LMO2 (LIM domain only 2)
- LNPEP (leucyl and cystinyl aminopeptidase)
- LOC202181
- LOC257152
- LRFN3 (leucine rich repeat and fibronectin type III domain containing 3)
- LRIG1 (leucine rich repeats and immunoglobulin like domains 1)
- LTC4S (leukotriene C4 synthase)
- MAP9 (microtubule associated protein 9)
- MNS1 (meiosis specific nuclear structural 1)
- MT3 (metallothionein 3)
- MXD3 (MAX dimerization protein 3)
- OCA2 (OCA2 melanosomal transmembrane protein)
- OPLAH (5-oxoprolinase, ATP-hydrolysing)
- OR2B6 (olfactory receptor family 2 subfamily B member 6)
- PADI1 (peptidyl arginine deiminase 1)
- PER3 (period circadian regulator 3)
- PEX13 (peroxisomal biogenesis factor 13)
- PKD2L1 (polycystin 2 like 1, transient receptor potential cation channel)
- PRLH (prolactin releasing hormone)
- PROS1 (protein S)
- PTTG3P (pituitary tumor-transforming 3, pseudogene)
- RAB3A (RAB3A, member RAS oncogene family)
- RIPK4 (receptor interacting serine/threonine kinase 4)
- RLN2 (relaxin 2)
- RNASEL (ribonuclease L)
- RPAP2 (RNA polymerase II associated protein 2)
- RTL10 (retrotransposon Gag like 10)
- RUSC2 (RUN and SH3 domain containing 2)
- SAA4 (serum amyloid A4, constitutive)
- SCYL2 (SCY1 like pseudokinase 2)
- SLC67A1-AS (SLC67A1 antisense RNA)
- SMA4
- SNHG20 (small nucleolar RNA host gene 20)
- SNX15 (sorting nexin 15)
- SREK1IP1 (SREK1 interacting protein 1)
- SSPN (sarcospan)
- SUV39H2 (SUV39H2 histone lysine methyltransferase)
- TBC1D2 (TBC1 domain family member 2)
- TCP10L3 (t-complex 10 like 3 (pseudogene))
- TMEM121 (transmembrane protein 121)
- TMEM209 (transmembrane protein 209)
- TMEM38B (transmembrane protein 38B)
- TPSG1 (tryptase gamma 1)
- TRAPPC2 (trafficking protein particle complex subunit 2)
- TWF2 (twinfilin actin binding protein 2)
- VASH2 (vasohibin 2)
- VGF (VGF nerve growth factor inducible)
- XK (X-linked Kx blood group antigen, Kell and VPS13A binding protein)
- ZKSCAN4 (zinc finger with KRAB and SCAN domains 4)
- ZNF250 (zinc finger protein 250)
- ZNF254 (zinc finger protein 254)
- ZNF586 (zinc finger protein 586)
